# rottlerin-914

Organism: Homo sapiens
Source: Harmonizome dataset CMAP Signatures of Differentially Expressed Genes for Small Molecules
Set type: small molecule perturbation
Association: gene-small molecule associations by differential expression of gene following small molecule perturbation
Measurement: gene expression by microarray

Increased expression (98):
RPL7, RRP12, WIPF1, APOM, IFIH1, CEMIP, RPS6KA2, BAZ1B, AREG, IKZF1, TCTN2, ZMYM5, SRD5A3, CA4, FNDC3A, PSPH, SIGLEC8, ST3GAL6, PACRG, LPAR4, HPR, STIM1, SLC1A4, AFAP1, CXCL8,
MAP3K5, PSMB1, CLGN, ST20, TRIB3, H6PD, AP1B1, MAFF, TAF1C, CPPED1, SUGP1, LIMCH1, DUSP4, SLC43A1, ARHGEF2, TMEM212, VLDLR, NLGN1, CCPG1, STARD3, H3C2, SPRED2, RNF208, CDKL1, BAG4,
DDIT4, PATJ, ZFP69B, NUPR1, RGS12, ITFG2, BLTP1, CHAC1, CUL9, NEDD9, HAMP, ATRX, L3MBTL1, GABBR2, ITGA3, EPHX2, AK1, NFIC, MOSPD3, PADI4, GOLGA2, NEBL, GSPT1, ING4, CDKN2A,
LRRC40, GFI1, BCAM, CYP1A1, RB1CC1, SLC4A7, BTD, ATF3, GSK3A, SLC7A11, ATN1, SLC6A20, FOXO1, HTR5A, INHBE, GRB10, C1orf54, PIK3CD, ANKRD6, VEGFA, MAP1B, ZNF365, DDIT3

Decreased expression (99):
ACTR8, ACVR2B, ADCY6, ANO10, APPL1, ARHGAP10, ARID4A, BAHD1, BCL11B, C14orf93, CCNO, CEBPA, CENPO, CHKB, CORO1A, CORT, CRIP1, CSTF2T, CTDP1, CYP2J2, DENND1B, EFNA4, ETAA1, F8, FBXO5,
FCHSD2, FICD, FMO4, GATC, GHR, GNAZ, GUSBP3, H3C8, HLA-J, KCTD20, KLHL27, KRT15, LGR4, LRIG2, LZTR1, MAP1S, MAPK12, MISP, MSX1, MT1H, MVD, NAA16, NAT1, NDE1, NEIL3,
NLK, NMU, NPY1R, NR1H2, OSGEPL1, P2RY6, PCBP4, PCDHB3, PCYOX1, PGR, PIM2, PMP22, PPIP5K1, PPP1R3C, PPP6R3, PPT2, PTGES2, RASAL1, RBM14, RCC1L, SALL2, SCN1B, SETD6, SH2D4A, SLC12A9,
SLC35F6, SLC8B1, SRGAP2, TARP, TEFM, TM7SF3, TMC5, TMEM120B, TMEM121, TMEM62, TNFSF13, TNIP1, TPST2, TRMU, UBXN6, UNKL, VASH1, ZC3H3, ZNF141, ZNF254, ZNF276, ZNF586, ZNF76, ZW10
